# CBFB (DataSet_01_43)

Organism: Homo sapiens
Source: KnockTF
Method: differential expression after knockdown or knockout of a transcription factor or cofactor; direction is not given

Most changed genes, in the source's order (500):
NACAD ENPP2 AR ZNF22 LOC100128252 ADGRL3 AQP6 CCDC185 GLRA2 IFI27 HAL SUSD5 UPK1B ACKR4 OR2V2 PPFIBP2 TMPRSS15 UGT2A3 DPPA3 SLC34A1 NT5C1A TSPAN7 PCDH12 CH25H PPFIA4
CFAP61 CIBAR1P2 FABP1 RSPH10B DSP BST2 GRM2 LHFPL1 ADIG CSF3 NCKAP1L PRR18 ZIC3 SALL3 FAM187B SRRM4 GZMK FCN3 TRPV4 IFNG DTX4 TPRXL IL18RAP LEP BANF2
NXPH2 KLRC2 FGL1 CETN1 MASP1 GJA10 OCLM SIGLECL1 KCNS3 KLK11 GIMAP7 MS4A3 NSUN7 PAGE2B WNT9B GRK3 ISLR2 CADPS ZBTB12 IL23R GPC5 VN1R5 MYO1A TBC1D10C NEO1
GCSAML CKMT1A ANGPTL7 SLC7A4 FAM169BP WDFY4 SSX4B ADM5 LPL MYBPC3 CATSPER4 PITPNM3 PNOC HEATR4 LRRC2 CACNA1F MICAL2 LOC645591 WDR72 FADS6 RNF32-DT MUC13 NIBAN3 DYNLT5 LOXL4
HAPLN2 GARIN3 CLEC4D DRC5 LPO GRTP1 OLFML1 VPREB1 S1PR3 LRTM2 SOSTDC1 SFRP4 HPX CCT8L2 DMBX1 GIMAP6 TSPAN11 MAP3K7CL HIGD1B KLK6 KIT FXYD4 LOC151174 CCL7 CXCL9
PTGFRN LOC84931 PLEK KAT2A REG4 TCN2 TLL2 SYT6 ABCB1 FLJ35946 PALM3 EGR1 ACSL6 C3P1 ABCA8 CD40 LINC00520 PAMR1 LINC00612 HBB CLDN18 MIR1-1HG KRT77 KCNIP4 LY6E
KRT6C CXCR3 UCMA AOAH STXBP6 CRYBB1 MYO1D BTNL3 SGSM1 DDIT4L SLC46A2 XAF1 CAPZA3 GSTT4 IFITM1 TXNDC2 FRMPD1 LRRC17 SACK1B CD37 INHBB WFDC1 MAP2 HAVCR1 CFAP300
CSF2 ENTPD8 CEP15 IL22RA2 JAM3 LINC01465 ABCG5 AJAP1 PCDHGB1 CLDN2 RNF32 SCGB3A1 CTLA4 KIAA0087 PARP11 MUC12 TWIST2 SGIP1 SRPK3 DNALI1 MEPE LRRC34 ATXN1L ZNF366 CNIH2
CCR8 CCDC190 IL10 CLRN1 NLRP11 TREX2 CBFB MAPK10 SLC45A1 DISP3 A1BG LRRC38 ATP2B2 RGL4 PHF12 PSKH2 ADRA1A GALNT8 FLT1 KCNK18 GPR183 RPTN IPCEF1 DDO CWH43
RHOXF2 MYOC MMP2 KRT37 GBA3 APOB ADAMTS10 ZNF847P MRAP2 ARHGEF40 DEFB119 ESR2 ATP10A NTRK3 CD1A KLK5 MLANA ARHGDIG ABCG2 DNAI4 CST7 MMP3 ZBTB18 COLEC12 KRT6A
ENAM HSD3B2 LRRC36 EPYC TGM5 LYPD4 HPD LOC254559 ASIP APOD CLDN5 ACTN2 TPO IGSF21 CALCR EVC2 OTP PDGFD DEFB123 TMEM144 CTAG2 ANKFN1 FOLR3 C5AR1 ZDHHC11
KLK8 HOXD11 PTPRO OTC PRSS38 APOC2 ZDHHC19 CBX2 SLC16A4 SIGLEC17P TMC2 COL2A1 TRPC4 ASCL2 PADI4 MIXL1 SLC6A4 MYRIP KRTDAP PTPN7 CEACAM5 EVI2A SEPTIN4 ZNF880 REEP2
HOXB1 DDX4 RDH12 FEV PSG2 FNDC5 FYB2 TMPRSS13 CDHR4 TNS4 IGSF9B DGCR5 LY75 SYT13 VNN3P NMBR CDH13 USP44 PRUNE2 OXGR1 ERP27 DLL1 RIT2 TSKS SH2D4B
RTP1 ZNF835 LYPD6B S100Z GYPE TM4SF20 RASSF6 LRRC25 UMODL1-AS1 GSTA1 ARRDC4 LITAF TGM3 MYO1H CAPSL SORCS3 LYPD6 PSG4 ARHGAP30 AIFM3 OPRM1 NRSN1 ZDHHC22 HLA-DPA1 EFS
CIMAP1C LRRC31 TMT1A KCND2 OBP2B GLRA1 SCG2 FAM216B ONECUT1 CFC1 ZP1 SLC14A1 SYP CLEC7A ANGPTL1 FAM25A GIP CDK5R1 SLC24A3 TSGA10IP GREM1 GPR15 CDNF XIRP2 THEM4
POU3F1 ZFP82 CPA6 ABO HOXD12 PTK2B RCSD1 ZNF517 LCA5L SLC5A4 TM4SF5 ZNF610 GPIHBP1 MAGEH1 CYP7B1 TRPV6 RASL10B WIF1 UGT1A8 DPEP1 FGF8 RANBP3L LCT CPXM2 B3GAT1
MYO3A DPP6 ZAP70 ANKS1B C22orf31 BCAS1 LOC439949 DCST1 GAS7 LOC645752 FCRL4 PRSS12 MYO1G KRT72 MPEG1 MAP3K1 ADAMTS15 AOX1 HSD3B1 CORO2B F2 RASGEF1A SBK1 RBP1 CCDC68
OPTC ATP1B2 SCUBE3 MYPN BIN2 TASL FGF14 CD2 IL16 CALML6 ECSCR CUX2 IL22RA1 ADAMTS14 ZFP28 F7 TIE1 RARRES2 GPR45 EPSTI1 KLK10 EPHA10 GSDMA KRTAP4-2 MMP7
TRIM29 FABP4 PDPN RAET1E SLC7A7 PLPP4 PYY2 CARTPT LMNTD1 TEX26 GTSF1L ADH7 DBH UPB1 RAB25 CNTN6 CRH FOSB WNT11 DNAJB8 CDH5 ATP6V1B1 CMKLR2 TRPA1 LOC100192378
LSAMP ZNF140 CEACAM6 KLHL40 WWC2-AS2 VAMP5 PAEP TRHR SORCS2 SLC4A5 SERPINB12 CP FST PNLIP ZNF541 LCN1 PDE6C GUCA1A SYT10 EPHB1 PLP1 GLOD5 ALOX12B FAM151A NOS2
